Nr2f2 KO mouse GSE46496 sample 2412
Mus musculus, Enrichr library Gene Perturbations from GEO

Study: GSE46496
Set type: genes differentially expressed after knockdown, knockout, mutation or overexpression of the named gene
Resource: http://www.ncbi.nlm.nih.gov/geo/

Up-regulated or higher (300):
Myom2, Hmgn2-ps1, Atp5pb, Hk1, C1qa, Dsp, Echs1, Ckmt2, Mettl9, Gm10221, Nme2, Tnnt1, Hrc, Gsto1, Tecr, H2bc13, Il15, Cp, Hspb6, Pkig, C1qbp, Mov10l1, Etfb, Cyp4b1, Mdh2,
Rhob, Ghr, Lrrc2, Pln, Lclat1, Gpr22, C4b, Ankrd1, Atp5mf, Tuba8, Mpped2, Smdt1, Idh3g, Ldhb, Adss1, Parm1, Plin5, Fbn2, Ldha, Art3, Atp5me, Lyz1, Ndufab1, Mgp, Csf1r,
Decr1, LHFP, Fabp3, Ech1, Igfbp7, Selenop, Plet1os, Ank, Coq8a, Mid1ip1, Rps2, Irx3, Myoz2, Fsd2, Timm17a, Apoo, Fam162a, Timm23, Ephx2, H2-Eb1, Sdc4, Ly86, Hfe, Hsdl2, Rbp7,
Ndufv1, Hadha, Cat, Prdx5, Ddit4, Ndufa8, Lum, Srgn, Tpi1, Myl2, Polr1e, Dstn, Psca, Atp5mc1, Ntn1, Sdhd, Ndufb8, Mpc1, Xlr4c, Uqcr11, S100a1, Tuba4a, Lgals3, Gask1b, Irx5,
Chchd2, Mybpc3, Acta2, Cenpf, Acadvl, Itgb1bp2, Oxct1, Lmo2, Sfrp2, Neat1, Cebpb, B2m, Ccn2, Fh1, Atp5f1d, Abca8a, Ndufa10, Cisd1, Uqcrfs1, LOC100505088, Ndufa3, Cd81, Nppb, Sdhb, Micos10,
Idh2, Ndufs5, Rbp1, Yae1d1, Igkv6-23, Gm8225, Myl3, Tesc, Nrtn, Iigp1, Tpm1, Fgf1, Pabir2, Sod2, Jam2, Ly6a, Ndufb9, Inmt, Rgs2, Fblim1, Rabgap1l, Sult1a1, Gpihbp1, Acadm, Eef1a2,
Apobec2, Atp5if1, Acot13, H1f2, Prkar1a, Gm4076, Cox14, Pkm, Tcp11l2, Dusp1, Cst3, Atp5pd, Ndufs6, Sdhaf4, Ndufb10, Bcap29, Prdx3, Hopx, Acadl, Gpx4, Ivns1abp, Mylk3, Sgk1, Cyc1, Cox7a1,
Septin7, Nrp1, Ndufb5, Rnaset2b, H2bc4, Cox6c, Fth1, Atp5po, Cox8b, Ogn, Klhdc1, Etfa, Spryd7, Ccnd2, Emc2, Mrps34, Cox4i1, Ppip5k2, Asb15, Guk1, Tnnt2, Dpt, Ndufa6, Limch1, Slc6a6,
Macrod1, Etfdh, Gdpd3, Dpep1, Ehd4, Lyz2, Hcfc1r1, Fkbp3, Dcn, Myh7, Lmod3, Cxcl13, Mtfp1, Rgs5, C1qb, Actc1, Ndufs3, Kcne5, Cdh2, Nap1l5, Abcc9, Ndufa13, Fhod3, Smyd2, Tecrl,
Gatd3a, Eno3, Popdc2, Tmx1, Aco2, Ndufb6, Ndnf, Slc16a1, H2-Aa, Asb2, Itgb5, Got1, Naca, Depp1, Saraf, Ctss, 1110002E22Rik, Vsig4, Palld, Asb11, Uqcrc2, Hadh, Nr4a1, Ppp1r14c, Bsg,
Got2, Phlda1, Ndufa5, Cs, Sparcl1, Slit2, Gm9790, Cox6b1, Pfkm, Ndufs2, Gm16374, Uqcrc1, Timm10, Prkaca, Lsm3, 2310002L09Rik, Igfbp3, Slc16a12, Tcap, Ndrg4, Hadhb, Cycs, Selenow, Slc25a11, Msrb1,
Nebl, Ndufa11, Prpf19, Serpinb6b, Fgf13, Bhlhb9, Cd36, Fabp4, Ndufa9, Mb, Uqcrb, Eci1, Thbs4, Drd2, Tent5a, Akr1b1, Slc25a13, Lgals1, Pfn1, Lmod2, Gapdh, Ndufb7, Fgl2, Myzap, Fhl2

Down-regulated or lower (299):
1200015M12Rik 1200016E24RIK 2010204K13Rik 3930401B19Rik Abhd4 Ackr3 Actg1 Adm Alb Aldh1b1 Alpk2 Amfr Antxr2 Apoc1 Appl2 Aqp1 Arl5a Armcx3 Atp2a2 Atp6v0c BB114814 C3 C78339 Calm2 Cav1
Cavin2 Cct5 Cct7 Cd9 Cdv3 Ces1d Chordc1 Clu Cmya5 Cnn1 Cntf Cobll1 Cpne5 Crip1 Cryab Csrp2 Csrp3 Cst9 Cyp2e1 Dbi Dek Dkk3 Dmkn Dnaja1 Dnajb9
Doc2g Dsg2 E430024C06RIK Eef1a1 Efemp1 Ehbp1 Eif1 Eif1b Eif5 Elovl5 Emcn Entpd4 Epas1 Epha4 Erdr1x Ero1a F2r Fau Fgf12 Fhl1 Fkbp9 Fndc3b Fndc5 Fxyd3 Gas1
Gdi2 Gltp Gm10268 Gm10336 Gm12191 Gm13430 Gm16409 GM19420 GM19558 Gm19579 Gm2710 Gm3150 Gm3916 Golga4 Golm1 Gpc1 Gpm6a Gpx3 Gsn Gucy1a1 H19 Hamp Hamp2 Hba-a2 Hbb-b1
Herpud1 Hint1 Homer1 Hsp90aa1 Hsp90ab1 Hsp90b1 Hspa1b Hspa5 Hspa8 Hspb1 Id1 Igf2 Igfbp5 Igfbp6 Immp1l Inppl1 Irag1 Irs1 Itm2a Itm2b Jtb Kcnj5 Kdelr2 Krt7 Lad1
Laptm4b Lmntd1 LOC100044627 LOC630855 Lpin1 Lrrn4 Lyve1 Maged1 Map1lc3a Mgst1 Mlana Mlf1 Morf4l1-ps1 Morf4l2 Mrps6 Mtus2 Mup10 Mup7 Mybphl Myl1 Myl4 Myl6 Myl7 Myl9 Mylip
Nckap1 Ndel1 Nos3 Nppa Nptn Ntsr2 Nudt4 Nudt8 Oat Oaz1 Olfm1 Id3 P4hb Pam Pbxip1 Pcp4l1 Pdk4 Pdlim4 Peg3 Pgam2 Pgrmc1 Pkp4 Pla2g7 Plagl1 Pnpla8
Rbp4 Postn Ppia Ppm1k Prnp Psd3 Psenen Ptges3 Pttg1 Pttg1ip Pum3 Pxdc1 Rab2a Ramp2 Rarres2 Rasl11b Rbbp7 Rbm20 Rcan2 Rdx Rhobtb1 Rhoq Rnase4 Rp9 Rpl10
Rpl13 Rpl14 Rpl17 Rpl17-ps10 Rpl18a Rpl23 Rpl26 Rpl27a Rpl3 Rpl31-ps12 Rpl34 Rpl35a Rpl37a Rpl38 Rpl39-ps1 Rpl4 Rpl7 Rpl7a Rpl8 Rpl9 Rplp2 Rpn1 Rps10 Rps14 Rps16-ps2
Rps17 Rps18-ps6 Rps19 Rps21 Rps23 Rps25 Rps27a Rps28 Rps3 Rps3a1 Rps5 Rps6-ps4 Rps8 Rrad Rsph3b Rtraf Ryr2 S100a10 S100a6 Sds Scd1 Sec23a Selenbp1 Selenok Selenos
Serpina1b Serpina1c Serpine2 Serpinh1 Sertad4 Slc39a8 Slc47a1 Slc7a7 Sln Smarcd3 Smpx Snx3 Sox18 Srl Stard10 Synpo2l Sytl2 Tbc1d4 Tbx5 Tceal8 Tceal9 Tek Tgm2 Tjp1 Tma7
Tmem163 Tmem176b Tmem86a Tmem98 Tmod1 Tmtc1 Tmx4 Tnnc1 Tpm2 Tppp3 Trf Trim63 Ttr Tuba1b Uap1 Unc45b Upk3b Uso1 Vim Vldlr Xbp1 Ypel2 Ywhah Zfp36l1
